# Cell-Specific Tspan12 Mature Retina GSE113878 1

Organism: Mus musculus
Source: Enrichr library RNAseq Automatic GEO Signatures Mouse
Set type: genes differentially expressed between conditions of a GEO RNA-seq study

Up-regulated or higher (250):
3110053B16Rik, A2m, Abat, Abca1, Abhd2, Acot11, Acsl3, Adgre1, Adgrg6, Ahi1, Ahr, Aldh1l1, Ankrd6, Antxr2, Aox1, Apoe, Aqp4, Arhgef9, Arl6ip1, Arrb1, Atp1a1, B2m, B430203G13Rik, Btc, C1qa,
C1qb, C1qc, C4b, Ca14, Ca2, Ccl12, Ccna2, Cd53, Cd68, Cdh19, Cdk5r1, Cebpd, Cfap126, Cgnl1, Chga, Chi3l1, Chrdl1, Chst2, Clec14a, Clu, Cnn3, Cntf, Col9a1, Cp, Crh,
Cryab, Crym, Csf1r, Ctsh, Cyp2j6, Cyp2j9, Dapl1, Dcn, Ddah1, Ddx60, E2f3, Edn2, Efemp1, Efhd1, Egr1, Enpp2, Etnppl, F11r, Fam107a, Fcgr2b, Fcgr3, Fcrl2, Fgf2, Flna, Fosb,
Fstl3, Ftl1, Fuca1, Fundc2b, Gadd45a, Gadd45b, Gbp2, Gbp3, Gbp6, Gbp9, Gfap, Glb1l3, Gldc, Glul, Gm10330, Gm11225, Gm14281, Gm14542, Gm43302, Gm5784, Gm5815, Gnai2, Gpcpd1, Gpr146, Gpr15lg,
Gpx3, Greb1, Gria1, Gsta4, Gstm1, Gstm5, Gstm7, Hdlbp, Hif3a, Hmgb1-ps3, Htr3a, Htra1, Ifi27, Ifih1, Ifit3, Ifit3b, Igfbp3, Ikbip, Il33, Ildr2, Ipo5, Iqgap2, Irf9, Itgb8, Itm2b,
Junb, Klhl23, Lad1, Lama2, Lamp2, Lamp5, Lgals3bp, Lgals9, Lman1, Lrrc2, Luzp2, Lyz2, Map3k1, Gckr, Mertk, Mfrp, Mgp, Mgst1, Mideas, Mpeg1, Mrc1, mt-Nd2, mt-Nd4l, Mt1, Mt2,
Mxra7, Myof, Nacc2, Nckap1l, Necab1, Necab2, Nedd9, Nin, Nnat, Npy, Nrcam, Oasl2, Olfm2, Olfm4, Osmr, Pbxip1, Pcdhb18, Pcdhb6, Pde10a, Pdlim3, Pdpn, Pik3ip1, Plce1, Ppp1r14b, Ppp1r1a,
Prdx6, Prok1, Pros1, Ptgds, Ptp4a3, Qrfpr, Ralgds, Rbp1, Reln, Rhpn2, Rlbp1, Rnf145, Rnf213, Rorc, S100a6, S100b, Samd9l, Scara3, Scd2, Scel, Selenop, Sema3b, Serpina3n, Serping1, Sfxn5,
Slc1a2, Slc1a3, Slc22a29, Slc25a37, Slc29a1, Slc41a1, Slc43a2, Slc43a3, Slc4a5, Smug1, Sntb1, Sowaha, Sparc, Stat1, Stat3, Sulf1, Synpr, Tac1, Taf9b, Tdg, Tgfbr2, Tgm2, Thrsp, Timp3, Tlr7,
Tmem132b, Tmem150c, Tmem176a, Tmem176b, Tnfrsf1a, Tnfrsf21, Tnik, Tnnt2, Tns3, Top2a, Trf, Trib1, Trim30a, Trim30d, Trim34a, Trpm3, Ubap1l, Vat1l, Vegfa, Vim, Vmn2r-ps54, Vwa5a, Xpr1, Zcchc24, Zfp185

Down-regulated or lower (250):
Epb41l2, Bex4, Tex30, Rbbp8, Abca12, Tamalin, Zw10, Tnfrsf13c, Btaf1, Hes7, Alg13, Ankrd26, Fdps, Anks1b, Spring1, Slc17a3, Cirsr, Shmt2, Hace1, H2bc8, Hsbp1l1, Stxbp1, Frat2, Mex3b, Cars1,
Rdh11, Depp1, Crls1, Gzmm, Akap8, Zfp800, Arhgap12, Stk3, Eef1d, Ppargc1a, Tlk1, Gxylt2, Kansl1l, H2ac6, Tasp1, 1700030J22Rik, GM10721, Slco1a4, Herc4, Naa16, Tnfaip3, Ccdc186, Gle1, Ubap2, Vegfc,
Capstert, RP23-74O12.8, Dimt1, Kif27, Tmem163, Cxcl12, Jag1, Pms1, Taf5, Uap1, H2ac19, Igf2bp2, Tmem254, Eif3f, Gps2, Slc17a1, Rpl26, Rbm48, Cdca7, Vwa1, Tmem181a, Rps23-ps1, Fgfbp3, Armc10, Dynlt1c,
Cox7a2l, Uty, H2bc3, Slco1c1, Gm4724, Dnah9, Ift81, H2bc18, Iars1, Fsd1l, Hsd11b1, Slc17a4, Faf1, Spopl, Rasa2, Gm12734, Utp4, Nrf1, Stard7, Pdia5, Tarbp1, Tsga10, Arhgap5, Prdm1, Rtkn2,
Dnaja3, Pdf, Rpp30, Ddx20, Cdk11b, Poc5, Gas7, Slc7a13, Kbtbd8, Xkrx, Pwwp2a, Slc38a2, Odad3, Idi1, Aasdhppt, Tdg-ps2, Acsm2, Mios, Akirin1, Gm4924, Zfp568, Akt3, Phkb, Med15, Tmem181b-ps,
Gm17101, H3c14, Rpgrip1, Nt5e, Tra2a, Bag6, Atp8a2, Zfp354a, Htr1a, Tcof1, Alas1, Srfbp1, Tomt, Hdgfl3, Bex1, Ccdc191, Xlr3b, St8sia2, Wdfy1, Zfp582, Spred2, Ahrr, Dynlt1b, Gm9762, Ankib1,
Slc29a2, Arr3, Nat10, H4c2, Stk17b, AW554918, Parp11, Gm45234, Fam107b, 2210408I21Rik, Ess2, Rps6kc1, Dusp4, Dhx38, Gm13092, Ddx3y, Fastkd2, Insm1, Pgrmc2, Zfp410, Zfp36l2, Adgrl4, Adnp, Med13l, Kcnn2,
Gsg1l2, Taf1a, Arg1, Tnfsf13, Ehmt1, Elf2, Cmtr2, Rin2, Fabp3, Slu7, Ppm1n, Pih1d2, GM28038, Cenph, Cdan1, Trpc6, Upf1, Hmgcs1, Mcm7, D030056L22Rik, Cdr2, Zfp263, Arhgap10, Ptpru, Gm15828,
Piwil2, Mad2l1, C1qbp, Plagl2, Abcb1a, Thada, Pltp, Gmpr2, H2ac25, Ift70a1, Atf4, Usp40, Cfap20, Nup160, Ccdc24, Nol11, Ccdc14, Fam193a, A430005L14Rik, Zfp712, Gkap1, Snip1, Mettl6, Polr3d, Vgf,
Rapgef5, Ube2k, Prim1, Tmlhe, Zfp961, Tfrc, Cep85, Tcf20, Alms1, Fam3c, Dcaf17, Gm15425, Cactin, Ccdc77, Arrdc1, Ube3d, Mbtd1, Lca5, H4c3, Sart3, Gng4, Cyp51, Crebrf, B3galnt2, Gm20605

Study: GSE113878
